Gene set: CDK18
Species: Homo sapiens
Database: Harmonizome dataset CM4AI KOLF21J CRISPRi Gene Perturbation Atlas
Description: cyclin-dependent kinase 18.  (NCBI Entrez Gene Database, 5129)
Set type: gene perturbation
Association: gene-gene perturbation associations by differential expression of gene A following perturbation of gene B
Measurement: gene expression by RNA-seq

Increased expression (206):
CLDN5, NPAP1, CTRL, IZUMO3, PRELP, CILP, UNC13C, LILRB3, SLC30A2, CARD18, ENAM, TUBA3D, PCDHB11, GGT5, SECTM1, RLBP1, NRN1, C7orf78, CCDC116, TLX2, TNFSF18, C19orf67, HMX1, SPACA5, NMUR2,
CYP4A22, BTBD16, DSPP, HIGD1C, ANKRD30B, PTGS2, LBX2, GPR22, CA6, TRPV6, HAS1, GMFG, PNLIPRP1, ANKK1, LRRC61, CLEC2A, LOC124903317, NSG2, CCDC9B, DEFB108B, GPR33, ALX4, KRT80, MYEOV, MYPN,
VEGFD, MAB21L4, ERLN, LITAFD, INSYN1, CLEC20A, SEPTIN12, NFILZ, CABCOCO1, MINAR2, IMPG1, ZNF705A, ABCA8, MYH13, GGACT, NPIPB9, TMEM235, CBLN2, C3orf80, ZSWIM2, DAO, APOBEC1, KLRF2, FAM107A, HNF1B,
BEST3, PNPLA1, OR2D2, BLNK, CELA2A, SLC12A3, MAGEB4, CFI, CLEC4C, PAGE2, NPHS2, SLC6A13, ERICH6B, BCL2A1, CYP2A6, CYSLTR1, CTAGE9, ARR3, C11orf91, TNR, UBQLNL, OR56A4, MRLN, MRGPRE, HUS1B,
EMP1, CFP, UPK1B, OR52N5, VMO1, CLEC18A, ADAP1, HMGB4, RGS4, DAW1, AGAP2, TF, CPA1, KLK12, CYP26B1, WNT7A, RSPH10B, LRCOL1, CHAT, CHIA, OR2V1, MMP1, TMPRSS13, PATE2, TAS2R40,
MLC1, TMPRSS12, AQP1, CPB1, AGBL4, BANF2, PRRX1, TAS2R41, APOL6, IRX1, HP, EPYC, ADRA1B, SLC44A4, CYB5R5, COLEC10, METTL24, WDR75, BYSL, CLPTM1L, CDS2, ALKBH6, DCP2, NCALD, FLAD1,
LRRN1, RPL18A, KIAA1549L, PPP2R5B, PBX4, CLIP1, TNFRSF1B, SLC35E1, TM9SF1, SSC5D, SMKR1, RPS21-DT, GTSF1, SPMAP2L, ADGRE3, BTBD19, PTCH1, ZNF502, GOLGA6B, H3C13, ETV7, GNPDA2, SYT17, ARID1B, TOM1,
L2HGDH, UBC, RPS11, CTSA, BTN2A2, BEND4, ACBD6, COL23A1, MBD2, IQANK1, PTPMT1, TCEAL9, CYB5R3, UNKL, TRIM66, DNM3, OSBPL9, KCTD3, ARPP19, KIF2C, HSD17B6, TMEM127, RPSA2, BCL2L14, THSD4,
KHDC1, SETD5, NRK, SSRP1, TMEM256, LAMTOR5

Decreased expression (85):
ACSL3, SMIM3, COL15A1, TMC2, ZNF804B, NRSN1, ALDH1A2, CD34, EIF3L, GCKR, SUSD2, TUBA4B, MTMR11, KTI12, TMEM233, IFIT2, NCAN, TPBGL, DRICH1, PLA2G4B, DDTL, FAM209B, CREG2, ITGB3, MORN5,
SIDT1, PENK, CISH, NPY, ZNF549, SLC5A5, ARL11, NTMT1, DUSP15, BICD1, INPP5K, SLC14A1, TRIM47, MYO3B, MESP1, RIOX2, MBOAT2, C2orf42, CELF1, PAGR1, ZNF221, COPZ1, AGA-DT, HPGD, DNAH2,
CDK18, RFX4, APOB, ZNF610, DDX20, CBR1, SEC24A, ANKRD65, ADRM1, SLC35A1, WDTC1, SORL1, RBM25, PKIB, C1orf74, DUSP5, GSR, PHF23, PIK3IP1, CCDC32, TMEM45A, TSGA10IP, XPO7, BCS1L, PRR3,
SIRT7, MAPRE2, EFCAB7, CCDC63, INAVA, GMPR, TUT1, GRM7, TTC39A, SNRPD2
